Set: 14d PCT
Species: Rattus norvegicus
Database: Enrichr library TG GATES 2020
Set type: genes differentially expressed in rat or human cells and tissues after a compound
Resource: https://toxico.nibiohn.go.jp/english/

Genes (174):
Abcc4 Abcc6 Abcc8 Dap Acsm2 Acyp2 Adipor2 Ahsp Akr7a3 Aldh1a1 Aldh5a1 Alox15 Ankrd13c Anpep Anxa7 Apol7a Asns Aspg Tat Atp5if1 Bmf Bnip3 C5l1 Ca2 Ca3
Cavin3 Ccnd1 Ccnl2 Cela1 Cep76 Chchd6 Cish Clk1 Clk4 Cmya5 Comtd1 Cpsf6 Creg1 Cryl1 Csrp1 Cxcl12 Cyfip2 Cyp1a1 Cyp1a2 Cystm1 Ddx17 Dhrs1 Efna5 Elapor1 Ephx1
Epm2aip1 Fabp7 Fam89a Foxa2 Foxa3 Gadd45a Gata6 Glcci1 Glrx2 Gls2 Glyatl2 Gnmt Gpcpd1 Grem2 Grtp1 Gsr Gsta3 Gsta4 Gstm4 Gstp1 H1f0 Hibch Hmgn3 Hnf4a Hnrnpu
Htatip2 Id2 Id4 Ifrd1 IGHM Inhba Inhbe Irx1 Isg15 Kctd6 Klf3 Kxd1 Lgalsl LOC100912041 LOC100912093 LOC100912602 LOC102550606 LOC102555400 Lrp5 Lrtm2 Mcm4 Me1 Mgst2 Myh7b Nap1l1
Nat8 Nectin2 Nek1 Noct Nox4 Nrep Oaf Oas1a Olr59 Pabpn1 Paxbp1 Pcp4 Pde4b Phgdh Phlda3 Pklr Pnn Popdc2 Ppp1r3b Psat1 Psmd14 Ptprf Ptprs R3hdm2 Raph1
Rasd1 Rbm26 Rbm39 Rbm5 Rhof Rprm RT1-CE5 Rt1-ec2 Serf1 Sesn2 Slc13a4 Slc17a3 Slc25a25 Slc25a51l1 Slc28a2 Slc34a2 Slc35e3 Slc6a6 Slco1a6 Slfn3 Snx10 Spast Spink1 Sqstm1 Ssx2ip
St6galnac4 Stac3 Stk4 Sulf2 Sv2b Taf4 Tceal9 Tfrc Tgif1 Tkfc Tom1l2 Tp53inp1 Tsc22d3 Ugdh Ugp2 Ugt2b1 Ugt2b34 Ugt2b34l1 Usp18 Wfdc2 Wsb1 Xiap Zscan26 Zwint
